Gene list: LJP005 HS578T 3H-dasatinib-0.12
Species: Homo sapiens
Database: Enrichr library LINCS L1000 Chem Pert
Set type: genes differentially expressed after treatment with a drug or compound
Resource: https://clue.io/

Up-regulated or higher (38):
- TNS1 (tensin 1)
- CEACAM6 (CEA cell adhesion molecule 6)
- RRAGD (Ras related GTP binding D)
- KRT17 (keratin 17)
- KCNMA1 (potassium calcium-activated channel subfamily M alpha 1)
- GAS1 (growth arrest specific 1)
- RARRES1 (retinoic acid receptor responder 1)
- CHI3L1 (chitinase 3 like 1)
- AKR1C2 (aldo-keto reductase family 1 member C2)
- ADD3 (adducin 3)
- DDIT4 (DNA damage inducible transcript 4)
- PEG3 (paternally expressed 3)
- IGFBP6 (insulin like growth factor binding protein 6)
- CIAO3 (cytosolic iron-sulfur assembly component 3)
- SPARCL1 (SPARC like 1)
- SSPN (sarcospan)
- IGF2BP3 (insulin like growth factor 2 mRNA binding protein 3)
- CXCR4 (C-X-C motif chemokine receptor 4)
- PDGFRA (platelet derived growth factor receptor alpha)
- KRT7 (keratin 7)
- PLPP3 (phospholipid phosphatase 3)
- MAL (mal, T cell differentiation protein (MAL blood group))
- NEAT1 (nuclear paraspeckle assembly transcript 1)
- S100P (S100 calcium binding protein P)
- DEPP1 (DEPP autophagy regulator 1)
- AKR1C1 (aldo-keto reductase family 1 member C1)
- TPR (translocated promoter region, nuclear basket protein)
- KLK11 (kallikrein related peptidase 11)
- SOD2 (superoxide dismutase 2)
- IKBKE (inhibitor of nuclear factor kappa B kinase subunit epsilon)
- MSLN (mesothelin)
- TCF4 (transcription factor 4)
- MYH11 (myosin heavy chain 11)
- AQP3 (aquaporin 3 (Gill blood group))
- KRT19 (keratin 19)
- PIK3C2B (phosphatidylinositol-4-phosphate 3-kinase catalytic subunit type 2 beta)
- NID2 (nidogen 2)
- CYP1B1 (cytochrome P450 family 1 subfamily B member 1)

Down-regulated or lower (36):
- PBX3 (PBX homeobox 3)
- MSX1 (msh homeobox 1)
- AXL (AXL receptor tyrosine kinase)
- ARHGAP29 (Rho GTPase activating protein 29)
- CXCL14 (C-X-C motif chemokine ligand 14)
- EDN1 (endothelin 1)
- PCLAF (PCNA clamp associated factor)
- DACH1 (dachshund family transcription factor 1)
- S100A10 (S100 calcium binding protein A10)
- CCN1 (cellular communication network factor 1)
- GATA3 (GATA binding protein 3)
- P4HB (prolyl 4-hydroxylase subunit beta)
- ANPEP (alanyl aminopeptidase, membrane)
- MT1H (metallothionein 1H)
- LRIG1 (leucine rich repeats and immunoglobulin like domains 1)
- CTSV (cathepsin V)
- RND3 (Rho family GTPase 3)
- FBN2 (fibrillin 2)
- GDF15 (growth differentiation factor 15)
- CD24 (CD24 molecule)
- LSM5 (LSM5 homolog, U6 small nuclear RNA and mRNA degradation associated)
- PHLDA1 (pleckstrin homology like domain family A member 1)
- AZGP1 (alpha-2-glycoprotein 1, zinc-binding)
- RHOB (ras homolog family member B)
- GADD45B (growth arrest and DNA damage inducible beta)
- MT1E (metallothionein 1E)
- MT1F (metallothionein 1F)
- CLDN3 (claudin 3)
- HSPA2 (heat shock protein family A (Hsp70) member 2)
- MCL1 (MCL1 apoptosis regulator, BCL2 family member)
- CITED2 (Cbp/p300 interacting transactivator with ED-rich tail 2)
- JUN (Jun proto-oncogene, AP-1 transcription factor subunit)
- CCL2 (C-C motif chemokine ligand 2)
- KIF5C (kinesin family member 5C)
- F2RL1 (F2R like trypsin receptor 1)
- MT1G (metallothionein 1G)
